# CPC001 VCAP 6H-cyclosporin a-10.0

Organism: Homo sapiens
Source: Enrichr library LINCS L1000 Chem Pert
Set type: genes differentially expressed after treatment with a drug or compound
Resource: https://clue.io/

Up-regulated or higher (18):
- ADH5 (alcohol dehydrogenase 5 (class III), chi polypeptide)
- C5 (complement C5)
- CDHR1 (cadherin related family member 1)
- DSG2 (desmoglein 2)
- ENTREP3 (endosomal transmembrane epsin interactor 3)
- ERLIN1 (ER lipid raft associated 1)
- GABBR2 (gamma-aminobutyric acid type B receptor subunit 2)
- GRIK1 (glutamate ionotropic receptor kainate type subunit 1)
- HUS1 (HUS1 checkpoint clamp component)
- IL22RA1 (interleukin 22 receptor subunit alpha 1)
- JPT2 (Jupiter microtubule associated homolog 2)
- NAXD (NAD(P)HX dehydratase)
- NOTCH1 (notch receptor 1)
- SMYD3 (SET and MYND domain containing 3)
- ZNF839 (zinc finger protein 839)
- ZPBP (zona pellucida binding protein)
- ZRSR2 (zinc finger CCCH-type, RNA binding motif and serine/arginine rich 2)
- ZSCAN12 (zinc finger and SCAN domain containing 12)

Down-regulated or lower (5):
- ALDH6A1 (aldehyde dehydrogenase 6 family member A1)
- CDC14B (cell division cycle 14B)
- FAM120A (family with sequence similarity 120 member A)
- FKBP4 (FKBP prolyl isomerase 4)
- HLA-DRA (major histocompatibility complex, class II, DR alpha)
